Gene set: Tubulin inhibitor 6_SNU-423
Species: Homo sapiens
Database: Harmonizome dataset Tahoe Therapeutics Tahoe 100M Perturbation Atlas
Description: Tubulin inhibitor 6 perturbation in SNU-423 cell line (Tahoe Therapeutics)
Set type: drug perturbation
Association: gene-drug perturbation associations by differential expression of gene following drug perturbation
Measurement: gene expression by RNA-seq

Increased expression (100):
SOD2, MYH9, TRIO, HDAC9, GBE1, HIVEP2, FNDC3B, NAV2, EEF1A1, ATXN1, DCBLD2, KYNU, ARRDC3, VCL, KCNMA1, FNIP1, HSP90AB1, ZSWIM6, IGFN1, SPTBN1, VEGFA, PABPC1, NR3C1, SDC4, NEDD4L,
EEF2, PCBP2, ZMIZ1, NPM1, OGA, USP9X, TIPARP, HUWE1, SMAD3, DST, PDE10A, VMP1, HNRNPA1, JMJD1C, AHNAK, MSN, MAGI2, TENT5A, PRELID2, ETS1, LDHA, INTS6, SPAG9, MYOF, DUSP10,
BICC1, PPARD, PICALM, APLP2, DSCAM, GPC6, LAMP2, NHS, WTAP, SHB, HERC4, TRIP12, SFTPA2, RUNX1, LAMC1, ATP2B1, MBNL2, LPP, AGTPBP1, LCOR, GALNT2, CPEB4, CCNL1, STC2, WWTR1,
TBC1D8, SMYD3, APP, CDK19, RB1CC1, SNX9, CTNNA1, ARB2A, FAM20C, CEP250, TPM3, ZHX2, PLOD2, ANKS1B, CNOT1, PPP6R3, PCBP3, STAT1, GOLGB1, HELZ, CREBRF, AKAP9, OPTN, SOX9, PPP1R15A

Decreased expression (100):
- VIM (vimentin)
- IGFBP3 (insulin like growth factor binding protein 3)
- TPT1 (tumor protein, translationally-controlled 1)
- FTL (ferritin light chain)
- AKAP12 (A-kinase anchoring protein 12)
- IER3 (immediate early response 3)
- TMSB10 (thymosin beta 10)
- ZMYND8 (zinc finger MYND-type containing 8)
- FRMD4A (FERM domain containing 4A)
- MARCKS (myristoylated alanine rich protein kinase C substrate)
- SCD (stearoyl-CoA desaturase)
- HLA-B (major histocompatibility complex, class I, B)
- SLC38A1 (solute carrier family 38 member 1)
- BTG1 (BTG anti-proliferation factor 1)
- NDRG1 (N-myc downstream regulated 1)
- GNAS (GNAS complex locus)
- PTMA (prothymosin alpha)
- PAPPA (pappalysin 1)
- MT2A (metallothionein 2A)
- FTH1 (ferritin heavy chain 1)
- WSB1 (WD repeat and SOCS box containing 1)
- HLA-A (major histocompatibility complex, class I, A)
- RPS24 (ribosomal protein S24)
- RPL37A (ribosomal protein L37a)
- HSPA5 (heat shock protein family A (Hsp70) member 5)
- RPL35A (ribosomal protein L35a)
- PNRC1 (proline rich nuclear receptor coactivator 1)
- RPLP2 (ribosomal protein lateral stalk subunit P2)
- IFITM3 (interferon induced transmembrane protein 3)
- RPS6 (ribosomal protein S6)
- RPLP1 (ribosomal protein lateral stalk subunit P1)
- GAPDH (glyceraldehyde-3-phosphate dehydrogenase)
- P4HA2 (prolyl 4-hydroxylase subunit alpha 2)
- CTSD (cathepsin D)
- RAI14 (retinoic acid induced 14)
- RPS23 (ribosomal protein S23)
- PGK1 (phosphoglycerate kinase 1)
- RPS8 (ribosomal protein S8)
- RPL38 (ribosomal protein L38)
- EGR1 (early growth response 1)
- HMGA1 (high mobility group AT-hook 1)
- RPS13 (ribosomal protein S13)
- ADM (adrenomedullin)
- RPL36A (ribosomal protein L36a)
- GLIS3 (GLIS family zinc finger 3)
- ARFGAP3 (ARF GTPase activating protein 3)
- TPM4 (tropomyosin 4)
- SFRP1 (secreted frizzled related protein 1)
- CAVIN1 (caveolae associated protein 1)
- ABCA1 (ATP binding cassette subfamily A member 1)
- RPS29 (ribosomal protein S29)
- RPS27A (ribosomal protein S27a)
- NAMPT (nicotinamide phosphoribosyltransferase)
- RPL31 (ribosomal protein L31)
- CLMP (CXADR like cell adhesion molecule)
- LOX (lysyl oxidase)
- ARPC2 (actin related protein 2/3 complex subunit 2)
- NRN1 (neuritin 1)
- RPS19 (ribosomal protein S19)
- RPL36 (ribosomal protein L36)
- ERRFI1 (ERBB receptor feedback inhibitor 1)
- CD44 (CD44 molecule (IN blood group))
- KPNB1 (karyopherin subunit beta 1)
- KRT19 (keratin 19)
- EIF1 (eukaryotic translation initiation factor 1)
- RRBP1 (ribosome binding protein 1)
- RPL34 (ribosomal protein L34)
- RACK1 (receptor for activated C kinase 1)
- EGFR (epidermal growth factor receptor)
- RPL9 (ribosomal protein L9)
- TUBB (tubulin beta class I)
- SAMD3 (sterile alpha motif domain containing 3)
- RPS25 (ribosomal protein S25)
- VDAC1 (voltage dependent anion channel 1)
- TMSB4X (thymosin beta 4 X-linked)
- TCEAL9 (transcription elongation factor A like 9)
- UBE2E2 (ubiquitin conjugating enzyme E2 E2)
- RPS14 (ribosomal protein S14)
- IRF2BP2 (interferon regulatory factor 2 binding protein 2)
- VCAN (versican)
- LSAMP (limbic system associated membrane protein)
- TCEAL4 (transcription elongation factor A like 4)
- PTPRF (protein tyrosine phosphatase receptor type F)
- KDM3A (lysine demethylase 3A)
- RPS3 (ribosomal protein S3)
- TMEM158 (transmembrane protein 158)
- RPL11 (ribosomal protein L11)
- ARL4C (ARF like GTPase 4C)
- ERO1A (endoplasmic reticulum oxidoreductase 1 alpha)
- SEMA5A (semaphorin 5A)
- RPL32 (ribosomal protein L32)
- SLC25A36 (solute carrier family 25 member 36)
- EFNA5 (ephrin A5)
- RPS12 (ribosomal protein S12)
- SOX4 (SRY-box transcription factor 4)
- ZFP36L1 (ZFP36 like 1 zinc finger CCCH-type)
- KHDRBS1 (KH RNA binding domain containing, signal transduction associated 1)
- CP (ceruloplasmin)
- TENM2 (teneurin transmembrane protein 2)
- RPL37 (ribosomal protein L37)
